Organism: Homo sapiens
Source: Harmonizome dataset LINCS L1000 CMAP Signatures of Differentially Expressed Genes for Small Molecules
Set type: small molecule perturbation
Association: gene-small molecule associations by differential expression of gene following small molecule perturbation
Measurement: gene expression by L1000 assay

Increased expression (108):
1060P11.3, AARS1, AKR1C1, AKR1C2, AKR1C3, ALDH2, ANXA11, ANXA4, APOC1, ARHGAP29, ASNS, ASPN, ASS1, ATF4, BEX4, BLVRB, C3, CAMK2N1, CARS1, CCNG2, CD24, CDH1, CDH11, CFD, CHAC1,
CITED2, CREG1, CTH, DDIT3, DEPP1, DNAJB9, DPP4, EPCAM, EPRS1, FABP4, FBLN1, FGG, FOLH1, FTH1, GABRP, GCLM, GLRX, GRN, GSTM3, GULP1, H2AC6, H2BC5, HERPUD1, HHEX, HLA-DMB,
HMOX1, HSPG2, ID4, IGKV4-1, IRS2, JAG1, KRT19, LAMP2, LCN2, LDOC1, LRRC8D, MAOA, MARS1, MME, MMP7, MS4A3, MSMB, NUPR1, OLFML2A, P2RX1, PCK2, PDGFD, PDZK1IP1, PEG10, PRSS8,
PSAT1, PSMF1, PXDN, PYCARD, RGCC, RSRP1, RTN1, S100A8, S100P, SARS1, SCNN1A, SCPEP1, SERPINF1, SLC38A2, SLC7A11, SPON2, STC2, SYNE3, TACSTD2, TMEM230, TPD52L1, TPP1, TRIB3, TSC22D3, TXNIP,
TXNRD1, UBE2C, VAMP1, VPS28, VTCN1, XBP1, XIST, YPEL5

Decreased expression (120):
HSPE1, CDKN1B, KIF14, HSP90AA1, HELLS, FABP5, TRIP13, SET, SHCBP1, MCM4, RPL27A, NUP62, PRPS2, CDC42, SLC39A8, SEMA3C, BST2, AURKA, MKI67, PAICS, GPM6B, CERS6, HPRT1, NOLC1, LAMC2,
GALNT2, MCM5, MARCKS, CDC45, XPO7, PRR7, PIK3R1, VCAN, DBF4, PFKFB3, MYBL2, ENC1, STAT3, CCNE2, KIF18B, CCND1, BRCA1, FAM30A, TIPIN, EXO1, PLK1, COCH, PTMA, OLFM1, MCM6,
HOPX, CCL2, PMEPA1, PCLAF, RGS2, FOSL1, RPS11, HERC5, FOLR1, RFC2, CDC6, EREG, EPHB2, CCNA2, SLIRP, PHLDA1, CXCL14, ENO1, LIG1, AQP3, PSMC3IP, AUTS2, LAGE3, ASF1B, PKM,
HSPD1, NETO2, ABHD2, BLM, DUSP6, ITM2A, S100A2, RRM1, CXCL8, RPL37A, NFIB, DTL, EPN2, CCNF, CDH2, RRM2, NUCKS1, EXOSC2, TUBA4A, FGFR3, RPL38, MCM3, GINS2, SPRY2, EGFR,
TYRP1, SPRR3, SUV39H1, MCM10, FANCI, IER3, GFUS, EIF5A, CD59, GTSE1, CTTN, CADM1, ATP6V0E1, SPAG5, POLA2, SYNE1, FEN1, PFKP, HP, PPIF

Set: BRD-K52850071_JAK3 Inhibitor II_HCC515_24.0_h_10.0_um
